# CPC009 PC3 6H-BRD-K38483076-10.0

Organism: Homo sapiens
Source: Enrichr library LINCS L1000 Chem Pert
Set type: genes differentially expressed after treatment with a drug or compound
Resource: https://clue.io/

Up-regulated or higher (6):
ARHGAP28, ATP6V0C, CDH9, FGFR4, PTK2B, SLC22A1

Down-regulated or lower (1):
EYA2
